Wild-Type Brpf1-Null Fetal Lsk GSE83483 1
Mus musculus, Enrichr library RNAseq Automatic GEO Signatures Mouse

Study: GSE83483
Set type: genes differentially expressed between conditions of a GEO RNA-seq study

Up-regulated or higher (250):
8030474K03Rik, AB124611, Abcb9, Acox3, Acvrl1, Adap1, Adgre5, Adgrg5, Afg3l1, Ahcyl, AIM1, Ak8, Aldh3b1, Alox5, Amz1, Anxa3, Aoah, Apobr, Apol7e, Arhgef10l, Arid5a, Arpc1b, Dok1, Axl, B3gnt8,
Batf3, Bax, BC064078, Bcl2, Bcl2l14, Bhlha15, Brme1, Bst2, C130050O18Rik, C1qtnf6, Cacna1f, Calhm2, Calml4, Casp1, Ccr1, Ccr2, Ccr5, Ccr6, Cd300a, Cd300lb, Cd300lf, Cd4, Cd82, Cebpa, Cebpb,
Cgas, Ckap4, Clec4a1, Clec5a, Clec7a, Clic1, Cln6, Clnk, Cox4i2, Csf1r, Csf2rb, Csf2rb2, Ctns, Ctsh, Ctss, Cxcr5, Cybb, Cysltr1, Cyth4, Dgkg, Dglucy, Dusp22, Efhd2, Emilin2, Eps8,
Espnl, Fam178b, Fbln5, Fcgr1, Fcgr2b, Fcrl2, Fes, Ffar2, Fgd2, Fkbp1b, Fut4, Galnt12, Gapt, Gbp4, Gm18537, Gm3695, Gm37988, Gm4779, Gm6863, Gm7694, Gnl1, Gpr183, Grhl1, H2-Aa, Hcar2,
Hck, Hcls1, Hdc, Hip1, Hk3, Hoxa1, Hpdl, Hps6, Hs3st1, I830077J02Rik, Id1, Ifi204, Ifi211, Ifi30, Ifit1bl1, Ifit3, Ifit3b, Ifitm6, Igsf6, Il11ra1, Il1rl2, Il4ra, Inf2, Irf5, Irf8,
Itgam, Itgb7, Jaml, Kcnj14, Klc4, Klk7, Klri2, Krt80, Kynu, Lactb, Lpxn, Lrrc27, Lrtm2, Ly6c2, Ly86, Maoa, Mboat1, Lpcat4, Mfsd12, Ms4a4a, Ms4a6b, Ms4a6c, Psap, Mtus1, Mvp,
Myo1g, Myom1, Nagpa, Ncf1, Neurl1a, Nfam1, Nlrc4, Nlrx1, Nos1ap, Nrp1, Nuak2, Nxpe1-ps, Oas1g, Olfml2b, P2ry2, P2ry6, Pam16l, Paqr7, Parp10, Parvg, Pate2, Pcsk7, Pdcd1, Pde4a, Ggt1,
Pgm2, Pi16, Pik3r5, Pak1, Pla2g15, Pparg, Ppfia4, Ppm1m, Prr5, Psd2, Psmd13, Ptges, Ptpn22, Rab11fip4, Rab3d, Rab44, Ralb, Rasa4, Rcc1, Rhpn1, Rin2, Rassf4, Rnpep, Rps6ka1, Rubcn, S1pr3,
Sack1c, Sdf2l1, Serinc2, Serpinb10, Sh2b2, Sh2d1b1, Sh3tc1, Shtn1, Siglece, Sirpa, Slamf8, Slc11a1, Slc12a9, Slc2a6, Slc35e4, Lat2, Slc8b1, Sorl1, Spaca9, Speg, Spint1, Spire2, Spns3, Styxl2, Sva,
Tbc1d2, Tgfbi, Tifab, Tincr, Tlr1, Tlr12, Tlr2, Tmem141, Tmem156, Tmem161a, Tmem229b, Tmem51, Tnfsf14, Tns4, Trafd1, Trappc3, Trem2, Trim43b, Trpc2, Tubb2a, Vps18, Vsir, Xylb, Zbp1

Down-regulated or lower (250):
Klkb1, Ighv1-56, Prtg, Fgf13, Nkx2-3, Ear1, Prokr1, Hes1, Rnase12, H2-Ob, Serpina1a, Epas1, Hlf, Slamf6, Rab27b, Il7r, Lrrc32, Mreg, Trim10, Trbc1, Hnf4a, Fgg, Glis3, Cacna1b, Cecr2, Sorcs2,
Gm3055, Ly6d, Sstr2, Hoxa3, Pcdh7, Sptb, Vtn, Rab38, Chst3, Ets1, Alb, Esrp2, Rbp4, Cldn1, Gpat3, Epb42, Oit3, Spry2, Vpreb1a, GM14548, Gm12057, Ceacam16, Drc7, Tenm4, Art4,
Slc25a37, Trp53inp1, Ddit4l, Cd36, Hbb-bs, Bcat1, Sapcd1, Esam, Csgalnact1, Lyve1, Inava, Serpind1, Nrk, Zfp354b, Pax5, Aldob, Gfra2, Paqr5, Crhbp, Ighj4, Spta1, Hsd17b2, Rag2, Samd11, Myct1,
Ahsg, Spp2, Chil5, Sowaha, Aass, Cpb2, Mllt3, Sgsm1, Retreg1, Masp2, Blnk, Foxa3, Ccr9, Ypel4, Ighv1-76, Kcng1, Gfra1, Cep112, Ackr5, Mecom, Emp1, Cplx2, Pcp4l1, Cd79a, Ighv1-23,
Igf1, Cdkn1c, H2bc24, Speer1k, Trib2, Ryk, Vpreb1b, Foxo1, Lef1, Jchain, Ugt2b35, Alas2, D930020B18Rik, Sox6, Ttr, Gm6055, Hpx, Hsd3b3, Rpl14-ps1, Cpn1, A2m, Gldc, Fcna, Ambp, Hoxa5,
Gc, Maob, Clic6, Cd276, Plxdc1, Angptl3, Cfi, Nr2f2, Eno2, Serping1, Ikzf2, Fzd6, Adcy5, Fsip2l, Paqr9, Vpreb3, Gpm6b, Tmem255a, Serpinf2, Mmrn1, Igll1, Ptprf, Scn3a, Cd24a, Pzp2,
Slc6a9, Ighj1, Ighj2, Bfsp2, Slc4a1, Zfp708, Ehd3, Trp53i11, Syde1, Prrg3, Colq, Ighv1-82, Itih3, Hmgcll1, Cavin2, Arg1, Apoh, Ighg2b, Zfp503, Ear6, Il1a, Icos, Ldlrad4, Mmp11, Tent5c,
Spib, Mzb1, Lcat, Ebf1, Spink1, Calcrl, Arpp21, Nedd9, Tmcc2, Dst, Pdzk1, Serpina6, Gm12715, Sema7a, Clec14a, Alpl, Fam184b, Tmprss2, Thrb, Dlg2, Vcam1, Pou2af1, Irf4, Enpp5, Apoa1,
Stc1, Plg, Serpinc1, Afp, Gucy1b1, Dmtn, Stab2, Mims2, Serpina1e, St3gal6, Ifi206, Selenbp2, Rgn, Slamf1, Ddx4, Miox, Rragd, Cd19, Pira2, Ndrg2, Amotl1, Kel, Gm14648, Sgk1, Hoxa9,
Slc2a10, Hmcn1, Dnaja4, Fzd4, Pde2a, Vldlr, Gypa, Akap12, Gfap, Pcdh12, Tnfrsf19, Hoxa10, Pla1a, Vwf, Gria2, Bcl6b, Uchl1, Trpc6, Prkcb, Aadac, Rag1, Serpina1b, Myl4, Eya1
